# Cell-essential genes in OVISE

Organism: Homo sapiens
Source: BioGRID ORCS
Library: Toronto Knockout version 3 (TKOv3) (CRISPRn, knockout, Cas9)
Format: Pool, negative selection
Genes scored: 18053
Analysis: MAGeCK-MLE
Hit criterion: Score.1 (Beta Score) <= -0.6 AND Score.2 (p-Value) < 0.05
Study: Kawabata A (2022), PMID 35723366

KO of hit genes results in decreased growth of the ovarian clear cell carcinoma OVISE cell line

Hits (1525):
SYS1, DNAJC9, HSPA9, ELP5, RPL31, RANGAP1, RRM1, SUPT6H, COX5A, ELOB, EIF4A3, TOP1, SSU72, NDOR1, MYC, MED14, MRPL53, RPS11, EXOSC4, MPHOSPH10, NME6, POLR2L, CENPW, ALDOA, GLRX5,
SAP30BP, MSL3, EPB41L5, GET1, LTO1, COA3, POU2F2, TSLIG3B, SKA1, TRAPPC1, LARS2, GEMIN7, NLE1, NUDC, CHORDC1, DDX3X, TBCA, POLR3K, MRPL38, SNRPA1, RPL3, RTEL1, SDE2, IWS1, PSMA7,
HGS, RPLP0, OXSM, MTG2, PIK3CA, HNRNPK, PSMB4, RPS9, TXNL4A, PSMA4, SETD2, TEDC1, NDUFA13, INTS10, FAF2, NAA38, UBE2M, ATP13A1, PRR7, PUF60, CDK1, MRPL21, TEAD1, SART3, PSMB7,
ALG1, IRF2BP1, EGLN1, GTF2B, PRMT5, RPS2, CPAP, SDHB, INTS13, RPL27A, BRPF1, ACTL6A, ATP6V1A, ZNHIT3, PWP2, CTCF, CDC42, POP7, SNRPB, LSM2, RPSA, GPN1, CYC1, XPR1, NUFIP2,
HSPA5, FAM32A, EGFR, PCBP1, KANSL1, GEMIN4, TIMM10, INTS15, SCFD1, DOLK, NAA20, KIF18B, POLR2D, POLE2, RARS2, PPA1, RPS25, RPA1, HAUS4, SRSF3, PTPN23, XPO1, ANAPC5, TACC3, SPPL3,
NEDD1, WDR74, RPL10A, SF3B1, FCF1, DNAH10, VPS25, RPL14, NDUFB6, PI4KA, PRPF4, KLF5, PLK4, RBM25, B3GALT5, NUDT21, EDEM2, RPN2, USP34, GTPBP10, MED7, BRCA2, EXOSC8, NDUFS2, UTS2B,
CENPM, TUBB, CCT4, THTPA, POP5, EIF1AD, ZNF207, SUPV3L1, PSMA3, COPB1, EIF3F, DDOST, KDM2A, NDUFS3, COQ2, FBL, INTS5, NIPBL, PRPF38A, PES1, PAX8, FAU, TUBGCP5, HSD17B1, GPN3,
SOX10, BANF1, MVD, LRR1, ILF2, SLC35B1, EXOSC7, RPP21, NAA25, EFL1, SF3A2, MRPS14, EIF5A, MRPL57, ARPC3, PPP1R2, RTF1, TSFM, RPL7, RPS3, DKC1, TOP3A, KANSL2, SMNDC1, RPS5,
ZBTB45, TCP1, ARF4, CDT1, GTF2F1, UTP20, BUB1B, RCC1L, PPP1R16B, PDCD11, SFSWAP, TOMM40, CSTF1, RTCB, WDR83, MRPS7, MIS12, LACTBL1, FTSJ3, CPSF2, NOP56, RPL38, POLR3A, USP7, TUBD1,
RPAIN, MED15, SAMM50, COX7C, MDM2, HMGCS1, NDUFC1, DAD1, ATIC, KLK12, SNRPF, TARDBP, VARS2, RABGGTB, ANAPC4, CSNK2B, POLR3C, RPS19, RPS23, DGKQ, KIF3B, ITGB1, SETD1A, AFG2A, PSMC6,
ANKRD52, UQCRH, RPL13, RAN, TAFAZZIN, INCENP, UBA5, MRPS21, MRPS34, SUGT1, SMG5, CLNS1A, GATD3, EIF4E, ZC3H18, TRAPPC4, NOP2, EIF3A, RPL36, LIAS, ATP6AP1, HAUS1, THOC3, MED4, LRRC8D,
CHPF, CPOX, DPF1, CLPP, GRB2, YARS1, VAPA, RPA2, MRPL39, TTC27, ABCD1, TTF2, ANKRD49, MECR, ZZZ3, UBE2I, PEX12, EFTUD2, GTPBP4, NDUFA11, ARMC7, ZBTB18, PSMD6, NOP9, ATP5F1B,
PRR14L, HAUS6, FAM162A, GMPPB, CCDC38, TFAM, RPL8, SPAG4, ORC2, DNM1L, SYMPK, LAGE3, MED8, TINF2, UBA52, CDCA8, SPOUT1, EIPR1, FEN1, TIMM13, MRPS23, NOC4L, NANOS3, MLST8, CHEK1,
SUCLG1, NSD1, QARS1, INTS9, CDC7, NHLRC2, ATP5PO, CIAO1, GARS1, SNUPN, EIF5, UTP11, RICTOR, GPN2, SCYL3, CDC40, USP39, SUPT4H1, SRP19, RRN3, RACK1, COA6, TMX2, RBP5, TUT1,
CLASRP, GTF2E2, UTP23, CUL1, FCGR1A, DDX5, MRPS22, RPL18, SLC67A2, DEXI, COPA, INTS6, MRPS11, GMPS, DDX42, AHCYL1, EIF5B, NPEPPS, KLHL12, NOL9, ANKLE2, MLX, EID2B, G3BP1, ALG9,
DPAGT1, POLR3H, LMNTD2, ATP5F1A, DDX28, QRSL1, TSR1, DNMT1, PSMD12, CTNNBL1, HSPA8, BCCIP, GNAS, COPS6, RPL35A, MSN, PSMC2, SPNS1, KAT8, PRPF38B, RCOR1, SSBP1, HUS1, OR51I2, SNRNP27,
GNL3, ELP4, MAPRE1, MRPL41, PPP2R3C, CHMP2A, VOPP1, HNRNPU, RPE, MMACHC, IFT38, FAM106A, ALYREF, GEMIN2, PPOX, AATF, FKBP6, RPS19BP1, POLR1H, HINFP, NKAPD1, VPS35, PIGQ, NUP133, CIAO2B,
SUPT16H, ERP29, ZNF639, PRPF8, TCERG1, RPAP1, TANGO2, DDX24, BAZ1B, KLF16, NCAPH2, PAXIP1, HNRNPD, NUFIP1, AARS1, ZFC3H1, EIF6, STX4, HMBS, RAD17, MRPS18C, SPAG7, CINP, CDC123, RAB18,
FSIP1, POLR2H, MRPL58, MRPL13, NDC80, GADD45GIP1, CMPK1, PPP6C, CWF19L2, ALG12, HMGCR, DDX55, MAD1L1, DDX51, ANKRD24, PCNA, CD82, RASGRP2, FLAD1, CSNK2A1, SKIC8, CLN6, ZCCHC8, TEX10, CDAN1,
PREB, DNAJB6, OIP5, NACC1, DLD, EARS2, XRCC5, TRAPPC11, DET1, PRDX1, JTB, POLG2, MTPAP, MEMO1, SLFNL1, MED6, MAK16, UTP4, TMEM203, CDK12, CLTCL1, SNRPD2, TRAPPC3, DNAJB1, PALB2,
PLEKHM1, SSRP1, MRPS24, BICD1, PRMT1, DDI2, CUL3, COQ4, PSMA5, ANAPC11, GPR107, COG8, COX5B, NOP58, DEDD2, YY1, NSUN4, EIF2S1, WBP11, ABCC6, USE1, RAB1A, CWC25, KLF4, CXXC1,
TBP, DRD3, POLR1D, DERL2, TEAD4, POLR2C, WASL, GCN1, WDR82, AIFM1, GINS3, COPS2, NDC1, ATP6V1B2, TACO1, POLR1A, ACTB, ATP5F1D, RPN1, DNTTIP2, PARS2, GBE1, PLEKHG6, SMARCAL1, CENPC,
SMC2, RCL1, RBBP6, PSMC5, DDX46, UBE2S, PTBP1, ZC3H15, NELFA, UTP6, GPX4, TMCO4, AASDHPPT, PET117, NGDN, ZNF830, PLRG1, DDX11, MRPS31, PTPN6, MCM2, CACTIN, SBNO1, NDUFB5, RUVBL1,
ACIN1, AFDN, SLC38A12, TADA1, LYRM7, DMRTC2, TBC1D28, GJB6, TTI2, EBNA1BP2, LZTS3, DIS3, PSMD14, ATP5ME, PDIK1L, ZC3H10, WDR70, NSUN5, SMARCD1, NDUFB10, CCNH, C16orf78, TEFM, MRPL45, POLR2A,
CAPRIN2, MRM2, MRPL51, SMG7, C19orf53, RPF1, PPP1R15B, EVI5, NR2C2AP, TP53I13, PHF12, DNLZ, DAPK3, PCF11, WDR62, HNF1B, PKN2, CPSF7, PISD, GTF3C1, INO80E, COPS8, CHADL, MRPL44, BORA,
FITM2, OGT, PAFAH1B3, ISCA2, CROCC, TDP2, EEF1G, DBNDD1, EED, BCAP31, WDR33, MRPL24, STRAP, NOP14, MRPL28, FBXO5, TNPO1, DERL1, H2AC17, PDPK1, MGRN1, CCT6A, SCO1, RNF113A, HSP90B1,
CCT2, SCAP, CYP27B1, COA5, ELP3, PSMD13, FAM185A, MTO1, CHAF1A, TIMELESS, RTTN, URB1, GHRL, NR2F6, HBZ, ZFR, PAK2, RHBG, INTS3, JUN, MASTL, RAB21, ISG20L2, TIPARP, UROS,
NASP, KANSL3, KANK3, RBM28, SDAD1, RAB34, AURKAIP1, ADGRG3, NFS1, GTF3C3, RNPC3, CWC22, GMFG, MTREX, TEN1, MRPL15, TFAP4, MSH6, UBR7, SEC61A2, HDAC3, INO80, SPECC1L, ZBTB14, XRCC2,
HEY1, HLCS, VHL, ILK, OR5AP2, DCLRE1B, LDB1, STC1, CPSF3, LSM12, ADAR, ATP6V0B, IER5, ARCN1, UBA2, SIX4, NDUFA10, STT3B, SDHA, RPIA, UTF1, HAUS3, B3GAT3, AGPAT5, MST1,
KMT2A, TMCO6, IL10, NUCLEOLIN, UBE2H, RABGEF1, SLC6A9, ABCE1, TRIM28, DTL, PSMD11, COA7, DDX10, NDUFS5, CPSF1, CHMP6, TMEM106A, PPP4C, HSD17B10, RMI1, EPN2, PMPCB, RANBP1, PPP2R2A, NONO,
EIF4H, RAD51, HGD, ZBTB11, CDCA3, NAPG, RAD9A, OTUD3, CTNNA1, SYVN1, TBL3, NBEAL2, VKORC1L1, NR1D1, PTCD3, HARS2, CALML3, TICRR, C9orf78, OSBPL5, KDF1, EDN2, PRC1, FARS2, KIF23,
ATP10B, PAFAH1B1, RHPN2, ENO1, DDX23, MTFMT, ELL, CMTR1, PXN, RIOK1, DBR1, TMEM258, NVL, P2RY6, RCC2, TEKT4, ECD, CTR9, SLC25A19, EXOSC3, PSMD7, ATAD5, GNG4, PRKAR1A, MAPT,
CPSF4, GSDMC, PPP1R12A, ALG8, DCDC2B, UFSP2, NDUFAB1, SRP14, GNL2, BRMS1, CDK11A, ATOH8, DDX59, RALGPS2, CHERP, CAMK2B, PODXL2, RPL7A, COPE, PAIP1, FAM220A, RFC3, KARS1, DNAH5, RETSAT,
HIPK4, PDPR, PIP4K2B, RPL23, SNX22, OGDH, CIAO3, COPB2, AGBL2, ABHD11, TP53INP2, TMEM184C, LEMD1, NUP93, VMA22, PBRM1, CREBRF, ERBIN, ZNF586, NUP98, PRPF31, NAPA, ANKRD34A, SS18L2, GALNT6,
PPM1E, LRPPRC, BSCL2, MRPS6, IFITM5, MYH10, LINC02877, RPLP2, PRADC1, CSTA, GTF2IRD1, GGN, PIEZO1, CRCP, SAFB, RPL11, DHX33, PIWIL3, RBM10, GREM1, ODAD2, APOOL, LIG4, PLEKHF2, PSMC1,
OXER1, GIGYF2, UBE3D, KLHL18, PEX13, CDC6, GUK1, KCTD3, TPX2, MON2, SERPING1, TXLNA, SPCS2, TAF1B, BUB3, PAICS, ADSL, EIF3B, SPAG1, PSMD10, SRFBP1, DNAJA1, STRN, ERH, UTP14A,
CFDP1, MRPL23, SEMA5A, OXLD1, HEATR1, ERCC1, PCM1, TOMM70, THOC2, ZNF28, PCNX3, TYSND1, XCR1, PPY, NIP7, GPKOW, LSM5, GUSB, WWTR1, CALR3, XRN2, UPF2, ETF1, HOXA9, SPON2,
MRPL14, SARS1, USP37, ESRP2, BANP, B4GALNT2, POLR2I, EXOSC5, MED30, ATG2B, MRPL12, SEC61B, AKAP1, SOWAHA, CYB561D1, PDLIM7, ZNF652, FXN, OSGEP, LAMTOR5, XPNPEP3, EIF3G, BDKRB2, CLEC3B, DYNLRB2,
SMC3, NAT10, RNGTT, POLR1C, UBTF, WDR73, CAPN12, CAT, PPP1CB, VPS37A, CAND1, RIC8B, NFYC, HYOU1, SOAT2, TMED10, SGO2, FNBP1L, YRDC, CEP85, HEMK2, GPS1, PFDN1, MACROH2A2, MTMR2,
TRPT1, KRTCAP2, NUP50, RUBCN, LRP8, NKIRAS1, HNRNPL, TRUB2, TOMM22, KDM6A, NOL6, PSMA2, ZPBP, NAIP, ZNF407, CDO1, POLR2F, COX15, PDCL, INTS11, OR4D2, ASPHD2, PSMC3IP, PAQR6, TUFM,
TRNT1, FDX1, SLITRK5, ILF3, COPRS, PI4KB, RTF2, TRIM44, CCDC70, PRELID3B, LTV1, CSTF2, NSRP1, ZNF532, C1orf21, MAP2K2, KIF20A, CLCN3, TYRO3, SMCO1, H2AX, NDUFA5, BHLHA15, MEIS3, NDUFAF1,
AACS, TRRAP, MYO1H, RPL12, OC90, CHP1, XAB2, MRPL50, TBKBP1, YES1, FAM76A, PSMA1, GOLT1A, SBDS, NAA10, SPEN, COQ10A, LINC02875, ANP32B, RAD54L, APBA2, ACTRT3, RAB4A, DUT, NAA15,
COG5, MED24, PSMC3, MPI, CXCL17, SDHC, SH3BP1, ZFP69, CLPX, MEGF8, EEF1E1, INTS4, VARS1, AMPD3, CARM1, HMGB2, GTSE1, SETDB1, PGAM5, MANBAL, DDX49, HMOX1, LSR, MYO18A, RAB26,
NFRKB, ALG2, PSMD4, RBM8A, IPPK, GTF3C5, TARS1, EIF3J, TBCE, PDRG1, RFC2, TUBG1, IGSF3, MRPS16, OVOL3, MRPS18B, PYROXD1, MED11, HVCN1, MRPL48, HSCB, ABCF1, NSMCE3, RPP30, GYS1,
PDZD11, NUP58, TSLIG1, MTIF2, SPATA33, IHO1, COP1, NUP214, METTL1, KIF2C, POLE, ZSWIM6, KLC2, RBM17, RMP24, CFAP46, RPP25L, PEX10, KRR1, RPP14, NDUFA2, SF1, ENPEP, CACNA2D1, SMC4,
RB1, DRAP1, TRAPPC2L, ANKS6, AFF3, TPPP3, MBTPS1, TERF2, SNAPC3, GEMIN8, YEATS4, FAM50A, ALOX15, TSEN54, NUTF2, IER3, DAZAP2, SEMA3G, H1-10, ANKRD11, SKA2, ERICH3, TAX1BP3, PCDHA13, TIMMDC1,
STK11, CBY1, NUP88, CHD4, GINS1, WDR87, HRK, CSRNP2, PLEKHG2, BICDL2, TMEM121B, CDK9, ZDHHC3, DPH6, RLF, NSF, CDK2, ADAM28, SPTLC1, NUP160, UFC1, AAMP, RNF139, NRCAM, WDR77,
MCM6, RBM27, MAEL, PTPN1, OSBP, GATA5, MRPL42, PABIR1, KAT5, APOLD1, PTPMT1, RACGAP1, COASY, ZNF239, DNAJC17, ZNF581, ZBTB17, SUCO, EBF2, NDRG4, ASH2L, NUB1, BICDL1, DNAL4, GOLPH3,
CDC27, PPP2CA, ACTR2, KSR1, RRP9, TM6SF2, SMG1, NCOA6, ARFRP1, EIF2B4, PBDC1, ORC4, TPBGL, CHRM5, ABCD3, GLT8D1, DPY30, SEC61A1, DESI1, SLMAP, RALGAPB, MMP13, HNRNPR, MTA3, XPOT,
RNF185, MMGT1, WWC2, LRRC8E, TMEM150A, DDX52, POLR3D, ACTR3, MYRIP, RBM42, EIF3D, WBP2NL, TCF3, MRE11, TAF3, C1orf74, KCTD5, CCDC57, BCS1L, NOL11, TAF5, CCT5, MDN1, NXF1, LIN54,
AFG3L2, DNAH1, ARHGEF7, SARNP, FAM131C, EXTL1, ITGB7, DNAJA4, CNIH2, PABPC4, PEX11B, SUSD3, HASPIN, STAU2, HIC2, IDH3A, PPDPF, ZNF660, STT3A, SLC71A1, DAP3, C8orf82, S100A16, BAK1, SLC9B2,
GIMAP5, LTF, NOCT, CKAP5, SEC16A, ANKRD17, TOE1, SIPA1, SDR39U1, COL1A2, NUAK2, TACR3, MTERF1, CRYAB, STRADA, HPRT1, C1orf198, THOC7, KRTAP1+AC0-5, PIGW, MCM5, ARL14EP, FAAP100, NT5C2, RXFP4,
TMT1A, CARS2, WDR46, GPR137C, SLC25A44, ZWILCH, SF3A1, INSC, EWSR1, YTHDC1, MOB3C, HELQ, SLC7A6OS, NWD1, VPS16, HSPB6, METTL3, DEFB129, NCKAP1, XRN1, CHTF8, UBAP1, IPO13, FARSB, AS3MT,
OXR1, PDZD4, ATG7, SPAG17, MYO1D, PROS1, SLC34A2, ERCC4, COX14, MRPS2, FOXJ3, STK25, EXO5, RDH5, WNT9B, C3orf49, SEM1, PSMB3, SLU7, CDC37, INO80B, CUL2, OR6C3, UQCC3, RBM45,
GRXCR1, BMS1, IBA57, GSS, AKT2, EXOC7, MRPL22, KMT2D, TSPO, PIP5K1A, CENPI, LIPT2, BFAR, ATG9A, GINS4, WEE1, SLC6A8, SLC6A4, TPR, GRK6, GAS2, ATP5MC3, GFER, ACACA, KRT19,
STK40, CDC20, DMAP1, DYNC1I2, RGS20, ZNF8, SLCO1A2, LINC01559, ESPL1, MMD2, CYP26C1, SLC5A3, S100A14, ELP6, PITPNB, RPS14, SPACA3, MARCHF2, RRP12, RGL4, CCDC191, B4GALNT1, CTU1, CRNKL1, TSG101,
NFKB2, MIOS, DR1, DOCK8-AS1, COMMD7, STMN3, USH1C, WDR43, PRPF40A, PEX5, SSNA1, LSM10, TMED2, PVR, CDIPT, NIT1, ERCC3, ERLIN1, CERT1, LRFN4, CSNK1A1, FASTKD2, BPTF, DCTN5, ATG12,
PEX14, USP5, CDC5L, MRI1, DENND10, PALM3, ITPKC, SPICE1, RCOR2, CDCA5, PUM3, PHB2, GPR88, ZRANB1, TM7SF2, MIS18BP1, BLTP2, GRHL2, SRSF1, YOD1, SDSL, SCD, PRXL2C, ZC3H8, NCAPD2,
ATP6V0C, CDYL2, EP400P1, SNTG1, CPSF6, CCDC61, ZNF540, GPR45, ERLEC1, HTRA2, CD8B, STK35, COL5A2, GFPT1, RFK, ATP6V0A1, IGLON5, YTHDC2, SRBD1, PKN1, SLC35F5, CCNP, VPS28, ADAMTS1, TMEM201,
CNOT3, ZNF436-AS1, MRM1, ZNF283, TXNRD3, BUB1, HTRA1, FBXO40, SPATA24, SAMD14, SLC51A, PTDSS1, HIGD1B, POP1, TRIM65, RAPGEFL1, LSM3, S100A1, DDX41, DDX56, UTP18, ZHX2, TRIB1, COX6B1, DMAC2,
TFRC, POLR1B, GOLGA7, CCDC106, DSCC1, DHPS, THAP1, FFAR1, IL7, SNAPIN, ZNF146, SOX17, EMILIN2, RTBDN, PAF1, SYCN, NCCRP1, TLCD1, ALDOC, DYRK1B, ICAM2, ECH1, RUSC1, SPRED3, ZNF512

Cells: OVISE (Ovary Adenocarcinoma Cell Line)
Setup: Timecourse, 21 Days
Phenotype: cell proliferation
